# MAP2K7 SELECTIVE CARDIAC INDUCED OVEREXPRESSION OF THE A CONSTITUTIVELY MOUSE GSE3530 SAMPLE 993

Organism: Mus musculus
Source: KEA3, kinase perturbations GEO library
Content: genes that change after a single kinase is perturbed (GEO study)

Genes (177):
Glul, Tcl1b3, GM19558, Ppp1cb, Myl3, Tnnc1, Slc25a3, Ifi211, Atp5mf, Mpc1, Acadm, H2-K1, Cd36, Per1, Gm12191, Ech1, Gm10293, Ckmt2, Uqcrc1, Myl2, Atf5, Hbb-b1, Neat1, Nr1d2, Capns1,
Mcfd2, BC094435, Bex1, 1200016E24RIK, Cox5a, Actc1, Atp5f1d, Fth1, 3000002C10Rik, Sord, Morf4l1-ps1, Rpl38, Tuba4a, Ndufb8, Acads, Strip2, Crip2, Mdh2, Timp3, Gm13430, Ptgds, Hk2, Oaz1, Myzap, Tgtp1,
Slc25a34, Sdhc, H2-D1, Rpl31-ps17, Ivd, Ndufs2, Tnnt2, Alas2, Lgals4, Tpt1, Selenop, Cox7a2, Bckdha, Hadhb, Lmo7, Pln, Eef1a1, Kpna2, Rps27a, Atp5pb, Dcn, Ndufs6, Doc2g, Cd74, Idh2,
Ppip5k2, Ndufa12, Mb, Gm4076, Cox8b, Hrc, 3930401B19Rik, Aldoa, Ckm, Romo1, Chchd2, Dsp, Gstm2, Gja1, Mpc2, Gsn, Nme2, Atp5mc3, Uba52, Uqcrb, H2-L, Atp2a2, Ldhb, Aldh6a1, Rps29,
Atp1a1, Tcp11l2, Gm8225, Coro6, LOC100503721, Ero1a, Rpl31-ps12, Fhl2, E430024C06RIK, Lpl, Atp5f1b, Cox6b1, Rps2, Ubc, Rpl21, Atp5f1a, Sorbs1, Atp5pd, Cox4i1, Gng11, Tpm1, Gm5526, Hadha, Cox7a1, Atp5pf,
Zbtb16, Ndufa9, Fabp4, Ndufv1, Eef2, Ndufb9, 1200015M12Rik, Ndufa1, Clic4, Hbb-b2, Rpl14, Cox5b, 6720475J19Rik, Mybpc3, B2m, Gapdh, Idh3g, Rhobtb1, Uqcrc2, Gatd3a, Ly6a, Ndufs5, Ttll1, Hmgn2-ps1, Fabp3,
Slc25a4, Ndufa13, Tcap, Tnni3, Uqcrfs1, Hadh, Cat, Ndufv3, Snx17, Dbp, Myh14, LOC100505088, Cycs, Gm13363, Etfa, Rps28, Rpl13a, Cyc1, Sdhb, Atp5me, H2-Eb1, Ttn, Eef1a2, Gsk3a, Ndufb11,
Gm3150, Hspa8
